# NAA10

Organism: Homo sapiens
Source: CM4AI KOLF21J CRISPRi Gene Perturbation Atlas, Harmonizome

Up-regulated genes (319):
AASS, ABO, ACRBP, ACTG2, ADGRA1, ADORA1, ADRB3, AFAP1, AGK, AK4, ANKDD1B, APLNR, ARGFX, ARGLU1, ARL15, ARL8B, ART3, ASAH2, ASH2L, ASIC4, BAHCC1, BHLHA9, BLNK, BMP8A, BOLL,
C10orf88, C12orf42, C1orf122, C1QTNF12, C2orf72, C6orf15, CACNA1I, CALHM5, CALML4, CAMK2A, CAPRIN2, CATSPER3, CATSPER4, CBLIF, CCDC74B, CD160, CD48, CDC42BPA, CDC7, CEP85L, CFAP157, CFAP43, CFAP61, CHD5, CHRNA4,
CHRNB1, CIDEC, CIMAP1D, CIMIP6, CITED1, CMTM1, CMTM2, CMTM6, CNTNAP3C, CORO1B, CPB2, CPSF6, CRB1, CTSO, CXCL2, CXCR5, CYBRD1, CYGB, CYP27B1, CYP2A13, CYP3A7, DAD1, DCST1, DENND4C, DLL4,
DLX3, DNAAF9, DNAI1, DRC1, DUSP15, EFCAB3, EIF3CL, ELAVL3, ESCO2, FAH, FAM149B1, FAM167B, FAM194C, FAM229B, FAM86B1, FAT4, FBXL5, FBXO39, FGF23, FOXO6, FRRS1L, GAGE10, GAS2L3, GDA, GDF10,
GFRA3, GJB7, GNGT2, GPI, GPR137, GPR37L1, GPR52, GPR68, GRIA2, GSDMA, GZF1, H3-7, H3C13, HCRTR2, HHEX, HK3, HPCAL4, HPGDS, HPX, HRG, ICAM5, IFI27, IHO1, IL1A, IL1B,
IL22RA1, IL6, INSL6, ITGA10, ITGAM, KCNS1, KCTD19, KDR, KLK4, KLRD1, LDB3, LIMK1, LMBRD1, LPAR5, LRBA, LRRC36, LRRC45, LRRC56, LURAP1L, LY6L, MAGED4B, MAPRE3, MC5R, MCHR2, MEI1,
MEIKIN, MEIOSIN, MGAM, MGST3, MICALL2, MISP3, MMP28, MOB3A, MRO, MRRF, MS4A6E, MUC1, MUCL3, MYEF2, MYL11, MYO15B, NAA35, NCMAP, NFE2, NFYB, NIBAN3, NIPSNAP2, NLRP4, NPAP1, NR1I3,
NTRK3, NUDT7, NUPR1, NUTM2A, ODAD1, OLIG1, OR2A7, OR51M1, OSGIN1, PALM2AKAP2, PAX9, PCDHA12, PCDHA7, PCDHB4, PCDHGB4, PDE7B, PDZRN4, PEX12, PGBD4, PGLYRP2, PGM5, PLCXD3, PLK2, POLR3K, PPIL3,
PPP1R27, PPP6R1, PRB3, PREB, PROK2, PROKR2, PRSS36, PTCH2, PTGS1, PTK6, RAB33B, RAB36, RGS9BP, RHAG, RIN1, RIPK1, RNF175, RORC, RPL19, RPL37A, RPS6KA2, RPS6KA4, RRH, SAPCD1, SBSN,
SELE, SERPINC1, SFXN3, SGPP2, SHANK2, SHE, SIRPA, SIX1, SKIDA1, SLC16A5, SLC22A14, SLC22A6, SLC25A2, SLC25A28, SLC2A6, SLC35D3, SLC39A5, SLC5A2, SLITRK4, SMG9, SNPH, SNX20, SOSTDC1, SOX13, SOX5,
SP1, SP140L, SP6, SPAG6, SPATA4, SPMIP10, SPTLC3, SSTR1, ST6GALNAC2, SUPT20HL1, SV2C, SYCE3, TBPL2, TBX1, TDRD1, TEDC1, TEX13C, TEX35, TIGD2, TIGIT, TM4SF19, TMC3, TMEM100, TMEM191C, TMEM233,
TMEM253, TMEM256, TMEM45B, TMEM86A, TMPPE, TNFRSF1B, TNFSF15, TNFSF9, TNS4, TOPAZ1, TOX4, TRAF5, TRIM68, TSGA10IP, TSHZ1, TSKS, TSPO, TSSK4, TTBK1, TTLL2, TYR, UNC13C, VCX3B, VENTX, VN1R1,
VSTM2A, VWF, WDR3, WFDC11, WFDC8, WNT9B, WRAP73, WSB2, ZBED6, ZC3H12D, ZCCHC18, ZMAT4, ZNF260, ZNF334, ZNF563, ZNF565, ZNF597, ZNF605, ZNF664-RFLNA
